Set: TRIB1 KO MOUSE GSE8788 SAMPLE 582
Species: Mus musculus
Database: KEA3, kinase perturbations GEO library
Content: genes that change after a single kinase is perturbed (GEO study)

Genes (308):
Psme1, Htra4, Plaat3, Ifit3, Snx2, Cd40, Anxa4, Cdc42se1, Parp12, Ifi202b, Spp1, Ikzf1, Anxa3, Il12a, Akr1a1, Selenop, Tmsb4x, Arhgdia, Gbp6, Cxcl10, Atp5f1b, H2-Q8, Ifi204, Naa20, Cmtm3,
Prdx1, Irf7, Cmpk2, Kxd1, Pld3, H2-DMb1, Atp1b3, Vat1, Man2b1, Rbm7, Tor1aip2, Grn, C1qc, B2m, Nkiras2, Timp2, Txn1, Ifi47, Procr, Anxa1, Igkv6-23, Ly86, Cst7, Hmga1b, Tuba1b,
Eef1a1, Itgax, H2-L, Vamp8, P2ry14, Tspo, Dck, Anpep, H2-Q7, Ifi211, GM2397, Hpcal1, Cdkn1a, Tmem50a, Gbp2, Tmsb10, Hpse, GM19558, Arid5a, E430024C06RIK, Lgals9, Rpl13a, Slfn2, Gm11847, Arl6ip5,
Tgtp1, Oasl1, Casp8, Clcn7, Txndc17, Helz2, Lpl, Clic4, Laptm5, Lap3, Crlf3, Arl5a, Vim, Phf11d, Gusb, Mx1, H2-Aa, Gbp3, Axl, BC005537, Klrk1, Slfn4, Trim35, Tbxas1, Myd88,
Usp18, Samhd1, Crip1, Lyz2, Trf, Oas1a, Brd2, Macroh2a1, Rnf213, Vdac2, Rab8b, Psap, Gbp10, Il2rg, Fth1, Ifih1, Plac8, H2-Ab1, Nme2, LOC664787, Ppp1r15a, H2-DMa, Rnase6, Atf3, Cd52,
Plod3, Ctsa, Tagap1, Itm2c, Actb, Marchf5, Eeig2, H2-T24, Psmb9, Lgals3bp, Timp1, Cyba, Dennd5a, Actr2, Ccl22, H2-Q6, Cnn3, Timd4, Creg1, C1qb, Ifi209, Kpna3, Icam1, Commd1, Ehd4,
Serpine1, Rps24, H2-T11-ps, Slc2a6, Rps11, Atp6v0d2, Max, Mylip, Cop1, Tapbp, H2-K1, Rapgef2, Cited2, Ifit1, F10, Cd69, Itga4, Ubc, Calhm6, Tor1aip1, Irgm1, Ifi203, Tubb5, Ch25h, Pik3ap1,
Nptn, Zbp1, Oasl2, Themis2, Capg, Tnf, Arf4, H3f3b, Slc6a6, Mtpn, Atp5mc3, Fam241a, Cd48, Btg1, Jund, Plbd1, Klf6, Tlr1, Chmp4b, Hk3, Cap1, Ccl5, F7, Rgs1, Il12b,
Il15, C4b, Neat1, Plekho2, Sap30, Sbds, Dram1, Prex1, Tmem131, Ctsd, Psmb7, Mfsd12, Nampt, Atp6v1d, Ccdc71l, Cd274, Bckdhb, Rsad2, Irf1, Gna13, Mertk, Parp14, Fam111a, Cd74, Tbc1d13,
Kcnn4, Stat2, Cd83, Gm2a, Mpeg1, Marcksl1, Slfn8, Ubl3, Tmem123, Gm4076, Rgcc, Eif5a, Sting1, Hexa, Cox17, Irf8, C3, Ifi27l2a, Gm7592, Cox5a, Csf2ra, Card19, Samd9l, Acod1, Ifi30,
Pnp, Ftl1, Lgals1, Sdc3, Psat1, Tank, Ptpn6, Slamf7, St3gal5, BC023105, Rnf19b, Gpnmb, P2rx4, Lacc1, Rtraf, Ube2e1, Trim30d, Lyz1, Itgal, Ptma, Ms4a4c, Wfs1, Slc25a5, Oas3, Dtx3l,
Dbnl, Cxcl9, Asah1, Trim30a, Atp6v0c, Lipa, C2, Lamp1, H2-Eb1, Nupr1, Ifit2, Ctss, C1qa, Isg15, Vcam1, Tor3a, Bst2, Mpp1, Rasgef1b, Basp1, Gng12, Bcap31, Rragc, Serpina3g, Chmp1b,
Itpripl2, LOC100503923, Actg1, Dnaja2, Mndal, AB124611, Gvin1, Ifitm3
